Gene list: TTI1
Species: Homo sapiens
Database: Harmonizome dataset LINCS L1000 CMAP CRISPR Knockout Consensus Signatures
Description: TELO2 interacting protein 1.  (NCBI Entrez Gene Database, 9675)
Link: https://ncbi.nlm.nih.gov/gene/9675
Set type: gene perturbation
Association: gene-gene associations by differential expression of gene A following perturbation of gene B
Measurement: gene expression by L1000 assay

Increased expression (249):
IFI27, TFPI2, SCGB2A1, GNAS, NOTCH2NLA, SCGB2A2, KLF6, HSPB8, SRPX, PLAAT3, MSX1, TFF3, MX1, GOLGA8A, GOLGA8H, STK10, PUF60, IGF1, ANO1, GREB1, GPM6B, OGN, PCSK5, COL14A1, MATN2,
PDGFRL, ANKRD10, CLEC11A, ESR1, VCAN, TNFRSF10B, GULP1, SCGB1D2, THBS4, CES1, SLC39A6, NFIB, XIC, CILP, TPBG, TTC39A, MPDZ, MAGEA12, JMJD1C, TM9SF3, PLAT, ADAMTS5, PROM1, S100A11, CRIP1,
OXTR, MLPH, DEFB1, SGPL1, MGLL, FHL1, LAMP5, NID1, HEATR1, TJP2, TACSTD2, APOD, LAMA2, ASRGL1, SCNN1A, TUBA1A, ABCA8, TAC1, CDH1, AGR2, COL4A5, NPIPB3, DPT, LRRFIP1, SNX1,
HNRNPA1, EPB41L3, COX6C, PTN, COL15A1, ENTREP1, S100A10, MAGEA3, SYNM, BCHE, LONP2, PTGER4, IGF2BP3, CALCA, MFAP5, LMCD1, PNN, SASH1, MXRA5, OSR2, MYOF, SFRP1, SCRIB, TGFBR3, SMC1A,
CX3CR1, HSPA6, RBPMS, IGF1R, UGT2B4, PDZK1, NBPF10, RSRP1, KLHL41, MBD1, RBM26, SPON2, GLA, CD93, PTHLH, ISLR, MCL1, FRY, ARHGEF40, LAMB1, ZBTB10, GAB2, REEP1, TPPP3, LGALS1,
AHNAK, ZNF516, NEAT1, RET, PBX3, SOX17, SCUBE2, SAMD4A, RGS5, PLCB1, OGT, CSAD, TFF1, NCALD, DMD, SORL1, RBM25, SLIT2, SERPINA1, CCNA2, TIMP1, SORBS1, NID2, FLRT3, NLGN4X,
PLAGL1, EDNRB, SCG5, PTEN, TMEM255A, ADAMTS9, HTATIP2, PGR, ASPN, ZBTB20, CELF2, AKAP12, COL16A1, ACAD8, IL6R, UBR5, ELF1, HOXC6, REV3L, CRYAB, LRIG1, BCL6, SLC19A2, ANXA5, ISG15,
ARGLU1, HNRNPA2B1, ARHGAP29, PANX1, GRB14, ADGRA2, MITF, PLCE1, STON1, VLDLR, SOX4, ARHGEF7, WBP4, NOLC1, SCAF4, CHD4, HSPA1A, MCAM, CAPN6, EPCAM, EEF1D, MT1E, EGR3, ABCB1, PEG10,
HSP90B1, PNISR, SOBP, ELAPOR1, TMPRSS4, CD36, CTSC, PELI2, HMBOX1, PDLIM5, CPD, SACS, FGL1, MYBPC1, ITIH5, RUFY2, HEY2, SPATS2L, KLC1, RASA4, ZNF721, RRBP1, ANKRD11, TMEM176B, MAGEA1,
DDX3X, PRNP, SPARC, NES, PTGIS, MAGED1, CPT1A, FGB, RUFY3, BAZ1A, FMO2, SERPINA6, LAMA3, COBL, ARID4B, FLT3, SLC24A3, MYO5C, WWTR1, HAUS2, TUBB6, LAMC1, LIPG, KLF10

Decreased expression (249):
S100A8, S100A9, CEACAM6, LTF, HBD, DNAJA3, MMP9, TGFB1, USP7, CD52, MMP12, SLC6A8, H1-2, CCDC85B, TMEM158, DEFA4, EVI2A, KCNN4, ARNT2, TPSAB1, TIMM9, TPM4, ADM, CA2, CHI3L1,
TMEM14B, ETHE1, FGFR3, CEMIP, ENC1, PRKAR2B, LOX, VSNL1, PLBD1, CST7, BPI, PI3, MALL, PPP1R3C, EIF1AY, CCNB2, CAMP, CD40, GRB7, LGALS2, GSTO1, CLC, AQP3, PRG2, DHRS3,
BCL11A, CEACAM8, LYPD3, PKM, HSD11B2, MAT2B, CXCL11, LMO3, KDM5D, DNMT3A, P3H2, GJA1, VPREB3, CHST2, CITED2, CASP10, IFRD2, RASGRP1, LCN2, CLCN3, FSCN1, CSGALNACT1, CD2, ZNF395, ID1,
CAMK2N1, NDUFB5, NUPR1, SDC1, PIP5K1B, SLC37A4, NDRG1, KRT16, PDZK1IP1, RSL1D1, ELANE, CRISP3, FPR1, LST1, PAM16, LYRM4, TFDP2, CRYM, CRLF1, TRIB2, PTPRF, S100A12, IPO13, CSTA, TAL1,
IL7R, S100P, HSD17B8, SSBP3, CYP1B1, EFEMP1, DLEU1, CREBL2, GALNT1, PTPRO, CD9, VCAM1, DUOX2, IDO1, ADAMDEC1, CYREN, SOCS1, ACOX2, ZDHHC6, RNF5, CYB5A, COCH, AIM2, DHCR24, BCL2A1,
GTPBP1, TIMM22, ZMYM3, STAC, MGAM, AHSP, NELL2, MEA1, CIAO3, TSPAN8, CHN1, CNPY3, TTLL12, CXCL9, LTB, FAM162A, FXYD2, RPS5, ABCC3, DNPH1, MRPS18A, MSMO1, HLA-DOB, CNN3, RNASE6,
PPDPF, COMMD3, CEACAM1, ADORA2B, ALOX5AP, RBX1, RUSF1, TMPRSS2, SLC16A1, LYL1, KLHDC3, MRTFB, AGPAT1, TECR, PPP3CB, NRGN, IL1RN, MS4A1, IGSF6, CD177, SIRT3, MBOAT2, DCK, PTPRCAP, NARF,
ITGA6, RPL10A, SUPV3L1, CUTA, HK2, BAMBI, BLVRB, PLA2G4A, KLF1, HDDC2, HMBS, CTSS, TUBA4A, CPE, CACNA1A, CLEC10A, CLEC5A, HCRT, BTN3A1, GPRC5A, EPHA1, SPRR1B, ZNF274, FABP6, GCHFR,
SLC6A14, COXFA4L2, MRPL40, CD79A, CHPT1, CCRL2, ZDHHC4, CD48, TM4SF1, PF4, MAL, MRPS16, ATXN10, NQO2, ID3, ATP6V1F, JOSD1, MRPL2, ENO2, MNDA, EHD2, DEAF1, ACP3, RPL36, SREBF2,
CD59, KRT17, CHIT1, SOD2, SERP1, EREG, CXCL13, EPX, PIK3CA, GTF2IRD1, SELENBP1, MXI1, NDFIP1, WTAP, CD79B, PRDX4, LSM2, HINT1, EPHX2, PNPLA2, RXRA, FST, AUTS2, UROD
